# PITX2 KO MOUSE GSE50399 CREEDSID GENE 3058

Organism: Mus musculus
Source: Enrichr library TF Perturbations Followed by Expression
Set type: genes differentially expressed after knockdown, knockout, mutation or overexpression of the named gene
Resource: http://www.ncbi.nlm.nih.gov/geo/

Up-regulated or higher (411):
Abcc9, Acadl, Acadvl, Acat1, Acta2, Actg1, Adgrf5, Afap1l1, Ak1, Akr1a1, Alas2, Amd1, Anapc5, Ankrd1, Antxr2, Anxa5, Apobec2, Apoe, Appl2, Aqp1, Arhgap21, Arpc3, Art3, Asb11, Asb2,
Atp1a1, Atp5f1d, Atp6v1f, Bag1, Bicc1, Bnip3, Bud31, C12ORF57, Calm1, Calr, Capns1, Casq2, Cav1, Cavin2, Ccn2, Cct2, Cd81, Cd93, Cish, Clu, Cluh, Cmya5, Col1a1, Col1a2, Col3a1,
Col4a1, Col4a2, Col4a5, Col5a2, Col6a1, Col6a2, Col6a3, Copa, Cox14, Cox7c, Cpe, Crip1, Crip2, Crybg3, Cs, Csrp2, Cst3, Cstf2t, Ctbp1, Ctnna1, Ctnnb1, Dag1, Dbi, Dcn, Dctn6,
Ddit4, Ddx17, Ddx3y, Dennd5a, Dhrs11, Dhrs7c, Dnajc15, Dnajc7, Dnajc8, Drap1, Dstn, Dync1h1, Dynlrb1, Ech1, Eci1, Eci2, Eef1a1, Eef2, Ehmt1, Eif1, Eif3c, Eif3d, Eif3f, Eif3k, Eif5a,
Eln, Elob, Emg1, Epas1, Errfi1, Esam, Etfb, Fabp4, Fabp5, Fam120a, Fam174b, Fdx1, Fermt2, Fhl2, Fkbp1a, Fkbp3, Flnb, Frmd5, Fstl1, Gata6, Ghitm, Glrx5, Gnb2, Got1, Gpihbp1,
Gps1, Gpx3, Grb14, Gstp1, Gtf2a2, Gyg1, H19, H2az1, H3f3a, H3f3b, Hacd1, Hadha, Hamp, Hdlbp, Herpud1, Hhatl, Higd2a, Hint1, Hk2, Hprt1, Hsp90ab1, Hsp90b1, Hspa5, Hspd1, Idh2,
Idh3b, Idh3g, Ifitm3, Igf2, Igfbp5, Immp1l, Irs1, Itga7, Bri3, Kcna5, Klf15, Klf2, Klf9, Klhdc3, Kpna2, Lama2, Lamp1, Lamp2, Larp4b, Lclat1, Ldb3, Lgals3, Limd1, Lims2, Lsm7,
Ltbp4, Map1lc3a, Map1lc3b, Map7d1, Mapkapk2, Mapre1, Mat2a, Mbnl1, Mcl1, Mcrip2, Mcrs1, Mef2a, Mgp, Mindy2, Mknk2, Mlf1, Mlf2, Mmadhc, Mmp2, Morf4l1, Morf4l2, Mpi, Mrfap1, Mrpl12, Mrpl22,
Mrps6, Msrb3, Psap, Myadm, Mybphl, Myh6, Myl3, Myl6, Myl9, Mylk3, Myo18a, Myom1, Myom2, Myoz2, Myzap, Naa20, Naca, Nap1l4, Nckap1, Ndufa10, Ndufa13, Ndufa2, Ndufa7, Ndufb7, Ndufb8,
Ndufs1, Ndufs3, Ndufs5, Ndufs6, Ndufv1, Neat1, Nebl, Nedd4, Nexn, Nfix, Nfkbia, Nme2, Nnt, Noct, Nsfl1c, Nudt3, Oat, Oaz1, Obscn, Ogdh, Osbp, P4hb, Pabpc1, Palld, Pcbp1,
Pcna, Pde4dip, Pdgfrb, Pdk2, Pebp1, Pfkm, Pgk1, Phf5a, Phpt1, Picalm, Pigq, Pkm, Plagl1, Plekhf1, Plin4, Plpp3, Pnp, Popdc2, Postn, Ppargc1a, Ppia, Ppib, Ppic, Ppp1ca, Ppp1cc,
Ppp1r14c, Ppp2r1a, Ppp2r3a, Prkar1a, Prpf8, Psma2, Psma7, Psmb6, Psmc3, Psmc5, Psmd12, Psmd8, Psme4, Ptp4a2, Ptp4a3, Ptpmt1, Pxdn, Pmp22, Tns1, Pygb, Rab6a, Rab7, Rabggtb, Rac1, Rack1,
Ramp2, Raph1, Rbm20, Rbm38, Rbms1, Reep5, Rgcc, Rheb, Rhob, Rhobtb1, Rhoj, Rhoq, Rnase4, Rpa1, Rpl10, Rpl10a, Rpl18a, Rpl21, Rpl22l1, Rpl27a, Rpl3, Rpl35a, Rpl36al, Rpl37a, Rpl4,
Rpl6, Rpl7a, Rpl8, Rplp0, Rplp1, Rplp2, Rps10, Rps14, Rps18, Rps26, Rps5, Rps7, Rps9, Rsrp1, Rtn2, Rxrb, Ryr2, S100a11, Samm50, Sar1b, Saraf, Scarb2, Scgb1a1, Sdhc, Sec31a,
Serpinh1, Sf3b1, Sfr1, Sgk1, Sh3bgr, Slc25a39, Slc35f5, Sln, Smad4, Snrk, Snrpb, Snrpd2, Sox18, Sparc, Sparcl1, Spcs1, Sptan1, Sptbn1, Sqstm1, Srl, Ssh2, Sspn, Ssr3, Strn3, Stt3b,
Suclg1, Sult1a1, Sumo2, Svil, Syngr2, Synpo2l, Tacc2, Taldo1, Tcp11l2, Timm17a, Timm23, Tmem126a, Tmem182, Tmem50b, Tmem65, Tmod1, Tmsb4x, Tmx1, Tpm4, Trim28, Tsc22d1, Tspan3, Ubac1, Ube2a, Ubxn2a,
Ufc1, Unc45b, Uqcrfs1, Usp2, Vbp1, Vcl, Vcp, Vim, Ybx1, Ywhae, Zbtb20

Down-regulated or lower (125):
- Acadm (acyl-Coenzyme A dehydrogenase, medium chain)
- Ackr3 (atypical chemokine receptor 3)
- Acot13 (acyl-CoA thioesterase 13)
- Acta1 (actin alpha 1, skeletal muscle)
- Actb (actin, beta)
- Actc1 (actin, alpha, cardiac muscle 1)
- Aldoa (aldolase A, fructose-bisphosphate)
- Atp2a2 (ATPase, Ca++ transporting, cardiac muscle, slow twitch 2)
- Atp5f1a (ATP synthase F1 subunit alpha)
- Atp5f1b (ATP synthase F1 subunit beta)
- Atp5f1c (ATP synthase F1 subunit gamma)
- Atp5mc3 (ATP synthase membrane subunit c locus 3)
- Atp5mf (ATP synthase membrane subunit f)
- Atp5mk (ATP synthase membrane subunit k)
- Atp5pb (ATP synthase peripheral stalk-membrane subunit b)
- Atp5pd (ATP synthase peripheral stalk subunit d)
- Atp5pf (ATP synthase peripheral stalk subunit F6)
- Atp5po (ATP synthase peripheral stalk subunit OSCP)
- Bdh1 (3-hydroxybutyrate dehydrogenase, type 1)
- Bsg (basigin)
- Cat (catalase)
- Ccng1 (cyclin G1)
- Chchd10 (coiled-coil-helix-coiled-coil-helix domain containing 10)
- Chchd2 (coiled-coil-helix-coiled-coil-helix domain containing 2)
- Ckmt2 (creatine kinase, mitochondrial 2)
- Coq7 (demethyl-Q 7)
- Cox17 (cytochrome c oxidase assembly protein 17, copper chaperone)
- Cox4i1 (cytochrome c oxidase subunit 4I1)
- Cox5a (cytochrome c oxidase subunit 5A)
- Cox5b (cytochrome c oxidase subunit 5B)
- Cox6a2 (cytochrome c oxidase subunit 6A2)
- Cox6b1 (cytochrome c oxidase, subunit 6B1)
- Cox6c (cytochrome c oxidase subunit 6C)
- Cox7a1 (cytochrome c oxidase subunit 7A1)
- Cox7a2 (cytochrome c oxidase subunit 7A2)
- COX8BP
- Coxfa4 (cytochrome c oxidase associated subunit FA4)
- Csde1 (cold shock domain containing E1, RNA binding)
- Ctss (cathepsin S)
- Cyc1 (cytochrome c-1)
- Echs1 (enoyl Coenzyme A hydratase, short chain, 1, mitochondrial)
- Eif4a2 (eukaryotic translation initiation factor 4A2)
- Ero1a (endoplasmic reticulum oxidoreductase 1 alpha)
- Etfa (electron transferring flavoprotein, alpha polypeptide)
- Fabp3 (fatty acid binding protein 3, muscle and heart)
- Fasn (fatty acid synthase)
- Fau (FAU ubiquitin like and ribosomal protein S30 fusion)
- Fos (Fos proto-oncogene, AP-1 transcription factor subunit)
- Fth1 (ferritin heavy polypeptide 1)
- Gapdh (glyceraldehyde-3-phosphate dehydrogenase)
- Gcdh (glutaryl-Coenzyme A dehydrogenase)
- Cycs (cytochrome c, somatic)
- Gpx4 (glutathione peroxidase 4)
- Gsn (gelsolin)
- Hspb6 (heat shock protein family B (small) member 6)
- Hspb7 (heat shock protein family B (small) member 7)
- Hspe1 (heat shock protein 1 (chaperonin 10))
- Ivns1abp (influenza virus NS1A binding protein)
- Ldhb (lactate dehydrogenase B)
- Lmod2 (leiomodin 2 (cardiac))
- Lpl (lipoprotein lipase)
- Lum (lumican)
- Mb (myoglobin)
- Mdh1 (malate dehydrogenase 1, NAD (soluble))
- Mdh2 (malate dehydrogenase 2, NAD (mitochondrial))
- Mgst3 (microsomal glutathione S-transferase 3)
- Mpc2 (mitochondrial pyruvate carrier 2)
- Mreg (melanoregulin)
- Mrps33 (mitochondrial ribosomal protein S33)
- Mybpc3 (myosin binding protein C, cardiac)
- Myl2 (myosin, light polypeptide 2, regulatory, cardiac, slow)
- Mylk4 (myosin light chain kinase family, member 4)
- Ndufa1 (NADH:ubiquinone oxidoreductase subunit A1)
- Ndufb10 (NADH:ubiquinone oxidoreductase subunit B10)
- Ndufb4 (NADH:ubiquinone oxidoreductase subunit B4)
- Ndufb9 (NADH:ubiquinone oxidoreductase subunit B9)
- Ndufc1 (NADH:ubiquinone oxidoreductase subunit C1)
- Ndufs8 (NADH:ubiquinone oxidoreductase core subunit S8)
- Nppa (natriuretic peptide type A)
- Nppb (natriuretic peptide type B)
- Nudt8 (nudix hydrolase 8)
- Pdk4 (pyruvate dehydrogenase kinase, isoenzyme 4)
- Phyh (phytanoyl-CoA hydroxylase)
- Pln (phospholamban)
- Psmb2 (proteasome (prosome, macropain) subunit, beta type 2)
- Psmb7 (proteasome (prosome, macropain) subunit, beta type 7)
- Ptgds (prostaglandin D2 synthase (brain))
- Rp9 (retinitis pigmentosa 9 (human))
- Rpl13a (ribosomal protein L13A)
- Rpl23 (ribosomal protein L23)
- Rpl38 (ribosomal protein L38)
- Rpl41 (ribosomal protein L41)
- Rps11 (ribosomal protein S11)
- Rps13 (ribosomal protein S13)
- Rps15 (ribosomal protein S15)
- Rps2 (ribosomal protein S2)
- Rps25 (ribosomal protein S25)
- Rps28 (ribosomal protein S28)
- Rps29 (ribosomal protein S29)
- Rps8 (ribosomal protein S8)
- S100a1 (S100 calcium binding protein A1)
- Sdhb (succinate dehydrogenase complex, subunit B, iron sulfur (Ip))
- Slc25a3 (solute carrier family 25 (mitochondrial carrier, phosphate carrier), member 3)
- Slc25a4 (solute carrier family 25 (mitochondrial carrier, adenine nucleotide translocator), member 4)
- Slc2a4 (solute carrier family 2 (facilitated glucose transporter), member 4)
- Smpx (small muscle protein, X-linked)
- Tcap (titin-cap)
- Tecr (trans-2,3-enoyl-CoA reductase)
- Tfb2m (transcription factor B2, mitochondrial)
- Tmed2 (transmembrane p24 trafficking protein 2)
- Tnnc1 (troponin C, cardiac/slow skeletal)
- Tnni3 (troponin I, cardiac 3)
- Tnnt2 (troponin T2, cardiac)
- Tomm5 (translocase of outer mitochondrial membrane 5)
- Tpi1 (triosephosphate isomerase 1)
- Tpm1 (tropomyosin 1, alpha)
- Tpt1 (tumor protein, translationally-controlled 1)
- Ttn (titin)
- Tuba1b (tubulin, alpha 1B)
- Tuba4a (tubulin, alpha 4A)
- Uqcrb (ubiquinol-cytochrome c reductase binding protein)
- Uqcrc2 (ubiquinol cytochrome c reductase core protein 2)
- Uqcrh (ubiquinol-cytochrome c reductase hinge protein)
- Vdac3 (voltage-dependent anion channel 3)
- Xist (inactive X specific transcripts)

Study: GSE50399
